# IRF1

Organism: Homo sapiens
Source: Harmonizome dataset LINCS L1000 CMAP CRISPR Knockout Consensus Signatures
Set type: gene perturbation
Association: gene-gene associations by differential expression of gene A following perturbation of gene B
Measurement: gene expression by L1000 assay

interferon regulatory factor 1. IRF1 encodes interferon regulatory factor 1, a member of the interferon regulatory transcription factor (IRF) family. IRF1 serves as an activator of interferons alpha and beta transcription, and in mouse it has been shown to be required for double-stranded RNA induction of these genes. IRF1 also functions as a transcription activator of genes induced by interferons alpha, beta, and gamma. Further, IRF1 has been shown to play roles in regulating apoptosis and tumor-suppressoion. [provided by RefSeq, Jul 2008] (NCBI Entrez Gene Database, 3659)

Increased expression (250):
FABP4, ACAT2, MGP, MOXD1, FHL1, NTRK2, MYBPC1, RGCC, FABP7, PUF60, ARID4A, PTCH1, EMP2, PKIA, NRN1, ADH1B, DKK1, GPC3, ASCL1, BEX1, CXCL12, OPHN1, TGFBR2, PDE4B, TNNC1,
ATP1A2, SRPX, SORBS1, WIF1, LRP4, FABP5, NES, LY6D, ELOVL2, S100P, TUBB2B, UGT2B28, PTGS2, SRPX2, TSPYL5, DMTF1, BHLHE41, A2M, EEF1A2, DHRS3, SPRR3, OGN, EFEMP1, TACSTD2, ALDH5A1,
RELN, BMP7, CES1, SERPINA3, GPM6B, TYRP1, ALB, THBS4, SPRED2, C14orf132, RBM39, TP63, BMP4, SEMA5A, MAL, FMO2, SOX11, HEY1, PTHLH, MME, PHLDA1, ORM1, RNASET2, KRT15, SPARC,
UBE2E3, AKAP12, ANXA1, ZFP36L2, PMP2, SYNM, RFTN1, AZIN1, KRT13, BGN, FGF1, MREG, FOXG1, NEBL, PLP1, SCD5, LCP1, PLLP, SPINK5, CSRP2, TSPAN8, UCHL1, ALCAM, IFNGR1, CDC42,
PTPRN2, PTN, IKBKE, CD9, LOXL1, VEGFD, PCDH9, EHD3, TMEM100, DMD, ZNF423, ARG2, THBS2, ABCG2, ID4, ANOS1, GPM6A, G0S2, KRT19, CALCRL, MSMB, ABLIM1, PTPRZ1, FAR2, SALL2,
WASF2, MLF1, CNIH3, WWTR1, DLK1, GGH, CEMIP, IL17RB, OLFM1, ZSCAN18, ELN, SUCLG2, LAMA2, AREG, GYPC, PAMR1, UST, FCGBP, RPS6KA2, ANXA11, SFRP1, WIPI1, SIRT3, CADPS2, FHOD3,
PRKCA, ID3, TMEM243, MAOA, BCAT1, TTN, AQP1, CDH3, EMP1, PSAT1, SET, MAOB, CDO1, GNAS, F3, EEF1D, DOK5, ADGRG2, CHD7, CLCA4, ALDH3A1, TMEM255A, EHHADH, RPS4Y1, NFASC,
ISLR, LYZ, ZNF185, EPRS1, FGG, FXYD5, CMTM6, TNS1, EDN3, TRIM9, MYOZ2, RMND1, TACC2, NR1H3, ADGRL2, GPX7, CTNNA2, HOPX, HSPD1, WEE1, TCP1, ADIRF, MEF2C, ASPH, XRCC5,
MFAP4, RADX, SELE, CD302, ME2, COQ8A, TMEM45A, ERGIC3, CYP2E1, KCNJ16, ELANE, NASP, S100B, TFDP1, PER1, ALOX15B, FGFR1, PSMC3, HOMER1, FERMT1, PADI2, CAVIN2, NOLC1, PDE8B, AKR1B10,
COL9A3, UBXN7, TUBB2A, AK1, TDRD12, MATR3, MAGEH1, SPARCL1, STEAP3, CD200, HNRNPAB, MPO, CHIT1, POLR2I, POSTN, LHFPL6, IFRD2, ARPC1B, ITIH2, NPM1, GREB1, FBLN5, SERPINA1, PELI1, HMGA1

Decreased expression (249):
PAK1 CXCL10 IFI6 WDR7 JCHAIN CXCL11 MAP7 AAMDC IDO1 IFI44L IFIT1 RSAD2 CXCL9 SSBP2 TSPAN4 TOX3 DNAJA3 DAPK1 WASHC4 LGALS2 STK26 IL7R TUFT1 PGAM1 TYMP
IFIT3 UVRAG ISG15 IFI44 PDZK1IP1 CASP10 SCGB1D2 OAS2 ALG8 IRF7 SNX11 CXCL13 XAF1 PLXNC1 CCL8 ENC1 SLC44A4 IFITM1 PLK1 OAS3 QDPR DEGS1 RTP4 TIMM22 HNMT
PLAAT4 KLF10 AKR1B1 TMEM158 TPSAB1 PLK2 THAP12 HERC5 SIGLEC1 RSF1 SMAD7 SERPINB2 NPR3 RNASE1 GNA11 CFB NAT1 GAB2 IKZF1 EMP3 MRPS30 OSBPL8 PIEZO1 WT1 H1-2
GBP1 LEPROTL1 IFIT5 DDX60 PARP12 CLGN AKR7A2 APOBEC3G TNFRSF12A RIPOR2 PDPK1 TNFSF4 GALC CLEC2B CHN2 FXYD2 CLNS1A NUPR1 IFI35 HERC6 MS4A6A H2BC5 AKR1C3 HCP5 PMP22
SERPINH1 BST2 POLR1D PRKACB KLK11 GREM1 CYTH1 CCN3 H2BC12 ADAMDEC1 VEGFA GALNT1 SOCS1 MLLT3 PDGFC UPK1B HDAC9 TENT5A APOL6 MGAM STX3 IFIT2 SST MX2 BTG1
GZMA RNF19B RIGI GALNT7 XYLT1 PACSIN2 ZNF91 NARS2 SCO2 OAS1 KCTD14 SIDT2 IL18 TNFAIP2 PHACTR2 EGR1 IL32 C1QB ACTN1 TMEM70 PRKCB FKBP11 VTCN1 ATP5MJ ARHGAP17
TPP1 SLC3A1 EVI2A LDOC1 REG3A NAIP CCL5 PRAME NKX3-1 TMPRSS4 CD70 GADD45A HPCAL1 KCNS3 MICAL2 TMEM126B STAT1 PIK3CD CCR1 PARP8 PSMB9 RNF6 NXF3 ST6GALNAC5 MYO7A
ADCY9 MYRF PLAAT3 SH3BP4 TNFAIP6 CEACAM6 KLK5 METRN TMEM165 PGGHG PDGFD RRAGA TRIB3 DROSHA GAS6 SSX1 RASGRP1 NEAT1 NCDN TNFRSF10B SH3BGRL MX1 GNAO1 SAMSN1 RAB9A
TSPAN13 FTL MAGEB2 INTS6 MS4A4A GPNMB MMP1 P2RY13 OASL TAP1 CDIPT PTK2B ADCY7 H2AC8 C11orf21 ELOVL5 IPCEF1 EML3 REC8 HMGCS1 C1QA CCR7 NAA15 WASL CMTR1
CCNG2 MAMLD1 MTRR DPM3 IFI30 COMP AFF1 ALOX5 HLA-DQA1 MLPH NRGN TNFSF9 NUSAP1 RAP1GAP2 TLR3 DSE REG1A COL11A1 JMJD6 LAPTM4B DAB2 IMPA2 RESF1 TASL

Link: https://ncbi.nlm.nih.gov/gene/3659
